# BRD-K44227013_ponatinib_A549_24_h_3.33_um

Organism: Homo sapiens
Source: Harmonizome dataset LINCS L1000 CMAP Signatures of Differentially Expressed Genes for Small Molecules
Set type: small molecule perturbation
Association: gene-small molecule associations by differential expression of gene following small molecule perturbation
Measurement: gene expression by L1000 assay

Increased expression (25):
FADS1, SLC38A1, LDLR, PHGDH, PAPSS2, INSIG1, SCD, SYT1, OSBPL1A, ELOVL6, PSAT1, BHLHE41, PLCB4, GARS1, CRYAB, ALDOC, TSC22D3, CBS, HTRA1, NUPR1, LSS, ASNS, SLC7A11, FDPS, ATF4

Decreased expression (11):
1060P11.3, AKAP12, CCL2, CRIP1, CXCL8, FOSL1, IER3, KRT15, MYCBP, TIPARP, TNC
